Organism: Mus musculus
Source: Enrichr library HDSigDB Mouse 2021
Set type: gene signatures collected for Huntington's disease research
Resource: https://www.hdinhd.org/

Genes (1311):
Abat Abca1 Abcb6 Abcd1 Ablim2 Acads Acat1 Accs Aco1 Acot1 Acot4 Acsm3 Acta2 Actg2 Actr6 Acvr1c Adam12 Adamts10 Adamts15 Adamts18 Adamts20 Adamts3 Adamts9 Adap1 Adcy4
Adgb Adgrf5 Adgrl4 Adig Adipoq Adm Adora2a Ager Agpat1 Agt Aifm2 Airn Ak5 Ak7 Alas2 Alcam Aldh1l1 Aldh7a1 Alkbh3 Alpl Alx3 Alx4 Amtn Angpt1 Angptl4
Ank2 Ankk1 Anks4b Anpep Aoc3 Apaf1 Apbb2 Apip Aplnr Aplp2 Apobec1 Apoc4 Apod Apold1 Aqp1 Aqp11 Aqp5 Aqp7 Areg Arhgap19 Arhgap31 Arhgdig Arhgef15 Arhgef17 Arhgef2
Arhgef25 Arid3a Arid5a Arl2bp Arl3 Arl5c Arl8a Armcx2 Arsg Artn Ascl4 Aspa Asrgl1 Astn2 Atf4 Atf5 Atoh7 Atoh8 Atp12a Atp13a4 Atp1a2 Atp6v0d2 Atp6v1b1 Atraid Azin2
B3galt2 B3glct B3gnt5 B4galt6 Bach2 Bag2 Bag3 Baiap3 Bambi Basp1 Bcas1 Bcas3 Bckdha Bcl2l11 Bcl6b Bean1 Begain Bend5 Bfar Bgn Bhlha9 Bhlhe40 Bhlhe41 Blcap Blk
Bmp2 Bmp6 Bmper Bmx Brinp2 Btla Btn1a1 C1qtnf12 C2cd2l C4b C6 Cabp1 Cacfd1 Cacna1g Cacna1i Cacna2d3 Cacna2d4 Cacng4 Cadm4 Cald1 Calhm5 Camk2n1 Camk2n2 Capn12 Capn13
Capn2 Capn8 Capns1 Casd1 Caskin1 Cbx6 Ccdc102a Ccdc125 Ccdc136 Ccdc157 Ccdc68 Ccdc69 Ccdc71l Ccm2 Ccn2 Ccnjl Ccpg1 Cd164l2 Cd19 Cd200 Cd22 Cd300lf Cd300lg Cd40 Cd79a
Cd79b Cd83 Cd93 Cd99l2 Cdc14a Cdc42ep2 Cdc42ep3 Cdh11 Cdh5 Cdh6 Cdk15 Cdk17 Cdk18 Cdkn1c Cdkn2a Celf2 Cep19 Cfap184 Cfap36 Cfap410 Cfd Cfi Cgnl1 Chac1 Chchd2l2
Chchd7 Chic1 Chn1 Chn2 Chodl Chpt1 Chrna4 Chrng Chst11 Chst14 Chsy1 Cited1 Ckb Cldn10 Cldn12 Cldn14 Cldn15 Cldn17 Cldn22 Cldn5 Cldn8 Clec12b Clic4 Clic6 Clip3
Clstn2 Clstn3 Cmas Cmtm7 Cnga4 Cnn1 Cntfr Cntln Cntn2 Coa5 Coch Col11a1 Col13a1 Col15a1 Col28a1 Col4a1 Col4a2 Col5a3 Col8a2 Col9a3 Copz2 Coq5 Cox4i2 Cox6b2 Cp
Cpeb1 Cplane1 Cplx2 Cpn2 Cpne4 Cpt2 Cpxm1 Crat Creb5 Crhbp Crhr1 Crisp1 Cryba4 Crym Csdc2 Cth Ctps2 Ctsb Ctsd Ctse Ctsf Ctsz Ctxn1 Cxcl10 Cxcl12
Cxcr4 Cxxc5 Cyb5r2 Cybrd1 Cyp1b1 Cyp26a1 Cyria Daam2 Dapk1 Dapk2 Dbi Dbndd2 Dbt Dcc Dchs1 Dclk2 Dclk3 Dcstamp Dct Decr1 Degs2 Dennd3 Dgat1 Dgkd Dhcr24
Dhrs11 Diras2 Dixdc1 Dleu7 Dlg4 Dll4 Dlx1 Dlx2 Dlx4 Dmd Dmpk Dmwd Dmxl2 Dnai1 Dnai2 Dnaja1 Dnajb13 Dnajc12 Dnajc18 Dnajc28 Dnajc7 Dock4 Dok5 Dolk Dpysl4
Draxin Dsc2 Dtd2 Dtnbp1 Dtx3 Dusp10 Dusp2 Dusp3 Ebf4 Eci3 Edn1 Ednra Efhd1 Egfl7 Egflam Ehd3 Eid2 Eif1b Eif4ebp1 Elf3 Elf5 Elfn1 Elk3 Elovl3 Emcn
Emid1 Eml1 Eng Engase Enho Enpp1 Enpp2 Enpp4 Entpd3 Entpd6 Epas1 Ephb1 Ephx2 Eps8 Erlec1 Esam Eva1b Evl Exoc3l4 Exoc6 Eya1 Eya2 F12 F5 Fabp4
Fabp7 Fabp9 Fads1 Fads2 Fads3 Fads6 Fah Faim2 Fam110d Fam117b Fam13a Fam167b Fam20a Fam222a Fam47e Farp1 Faxc Fblim1 Fbln5 Fbp1 Fbxl2 Fbxo17 Fbxo21 Fermt2 Fgf1
Fgf10 Fgf21 Fgf5 Fgfrl1 Fgg Fgl2 Fhl2 Fhod3 Fkbp1a Fli1 Flt1 Fmnl2 Fmnl3 Fndc5 Foxc1 Foxj1 Foxp1 Foxs1 Fras1 Frem1 Frmd5 Frzb Fscn1 Fut4 Fyn
Fzd1 Fzd2 Fzd3 Fzd5 Fzd7 Gabre Gadd45a Gadd45g Galc Galk1 Galnt14 Garnl3 Gas2 Gask1b Gatm Gbp2b Gchfr Gclm Gdpd5 Gfra1 Gfra3 Gfy Ggt1 Gimap1 Gimap4
Gimap6 Gimap7 Gimap8 Gjb2 Gjb6 Gjc1 Gkap1 Gla Glb1l2 Gli1 Gli2 Glrb Gmds Gnb5 Gng11 Gng13 Gnmt Gns Golga7b Golm1 Golm2 Gp5 Gpat4 Gpihbp1 Gpm6a
Gpnmb Gpr137b Gpr156 Gpr176 Gpr4 Gprc5a Gprc5b Gprc5c Gprc5d Gpx2 Grb10 Grb14 Gria2 Gria3 Grik3 Grip2 Gstm4 Gstz1 Gucd1 Gucy1b1 Gucy2c Gulp1 Gxylt2 H2ac23 Hadh
Hadhb Hapln3 Havcr1 Hcar1 Hebp1 Hecw2 Hes2 Hey1 Heyl Hhip Hibadh Hibch Hid1 Hmcn1 Hmgb3 Hmgcs2 Hoatz Hoxb6 Hoxb8 Hoxc13 Hoxc9 Hoxd3 Hoxd4 Hoxd8 Hoxd9
Hpn Hrct1 Hs6st2 Hsd17b2 Hsf4 Hspg2 Htr1d Hunk Iah1 Ica1 Ica1l Icam2 Id3 Idh1 Idnk Ier3 Ifitm1 Ifnar2 Ift57 Ift81 Igf2 Igf2bp2 Igf2r Igfbp4 Igfbp7
Igsf10 Il3ra Ildr1 Impdh1 Inca1 Inhbb Inpp1 Insig1 Iqck Irx1 Irx4 Isca1 Itga1 Itga5 Itga7 Itga8 Itpk1 Itpr1 Itprid1 Jam3 Jazf1 Jmjd6 Kalrn Kank2 Kank4
Kash5 Kat2b Kcnab1 Kcnc2 Kcnc4 Kcne4 Kcnf1 Kcng2 Kcnh1 Kcnk1 Kcnk2 Kcnk3 Kcnmb4 Kcnq1 Kcp Kctd14 Kctd6 Kctd7 Kdr Kif1b Kif21b Kif26a Kif26b Kif5a Kif7
Kit Klb Klc2 Klf15 Klhdc7a Klhl2 Klhl22 Klhl23 Klhl29 Klk10 Klk14 Klk15 Krt18 Krt19 Krt25 Krt26 Krt27 Krt28 Krt33a Krt35 Krt36 Krt39 Krt40 Krt71 Krt73
Krt75 Krt8 Krt84 Krt86 Krtap17-1 Krtap3-2 Krtap8-1 Lamb1 Lamc3 Lap3 Lars2 Lasp1 Lbh Lcn2 Ldlrad3 Lef1 Lepr Lgr5 Lhx2 Limd2 Lingo1 Lipe Lpar6 Lpcat4 Lpgat1
Lpl Lrat Lrmda Lrrc15 Lrrc20 Lrrc32 Lrrc4 Lrrc75b Lrrfip1 Lrrn1 Ltbp2 Ltbp3 Ltf Ly6g6d Lypd6 Lyplal1 Maged1 Magi2 Magi3 Map3k15 Map4k1 Map7d3 Mapk12 Mapre3 Marcks
Marcksl1 Mark1 Mat2a Matn2 Matn4 Mboat4 Mcam Mccc2 Mcfd2 Mdk Me2 Mecom Meg3 Meox1 Meox2 Mertk Metrn Mettl27 Mex3b Mfap4 Mfsd6l Mgat3 Mgat4a Mgp Mgst1
Mical1 Mical3 Miga1 Mitf Mkx Mlana Mlkl Mllt11 Mlph Mme Mmp11 Mmp14 Mmp16 Mmp20 Mmrn2 Mob3c Mogat1 Morc4 Morn4 Mpi Mpped2 Mpzl1 Ms4a1 Msantd1 Msi1
Mslnl Msrb3 Msx1 Msx2 Mtcl1 Mtmr7 Muc13 Mxra8 Mycn Myct1 Myef2l Myh10 Myh13 Myl6b Myl9 Myo1b Myo5c Myod1 Napepld Nbea Ncam1 Nckap5l Ndrg1 Nedd9 Neil2
Nek5 Nek6 Nes Neu1 Nfatc4 Nfil3 Nid2 Nkd1 Nlgn2 Nlk Nme5 Nmnat2 Nnmt Nos3 Notch4 Notum Nova2 Noxo1 Npc2 Nppc Npr2 Npy Nr1h3 Nrcam Nrip2
Nrp1 Nrp2 Nrxn1 Nrxn2 Nrxn3 Nt5dc3 Nt5e Ntn1 Ntrk3 Nudt10 Nudt16 Nudt4 Nup210 Nxpe2 Nxpe3 Nxpe4 Odc1 Ogdhl Ogfr Olr1 Opn3 Optn Orai3 Osbp2 Osbpl10
Oscp1 Osgin1 Otoa Otop2 Oxnad1 P2rx7 P2ry2 P3h1 Padi1 Padi3 Padi4 Palm3 Pank3 Paqr6 Parvb Patz1 Pax3 Pcbp3 Pcbp4 Pcca Pcdh12 Pcdh19 Pck1 Pcp4 Pcsk5
Pde2a Pde3b Pde9a Pdgfrb Pdhb Pdia5 Pdlim4 Pdlim7 Pdzrn3 Pear1 Pecam1 Peg10 Pemt Penk Pex5 Pex5l Pfkfb1 Pfn2 Pgp Pgpep1 Phactr1 Phc1 Phlda2 Phyh Phyhd1
Pi15 Pianp Pik3c2b Pinlyp Pip5k1b Pitpnc1 Pitpnm1 Piwil2 Pkp2 Pla2g12a Pla2g2e Pla2g4b Pla2g4e Pla2g7 Plaur Plekhd1 Plekhh2 Plekhs1 Plin2 Plppr2 Plvap Pm20d1 Pmel Pmepa1 Pmm1
Pnpla2 Podxl Podxl2 Poln Pou2af1 Ppa2 Ppic Ppp1r16b Ppp1r3b Ppp2r1b Ppp4r4 Prag1 Prdm5 Prdx3 Prkar1a Prkar2b Prkca Prkce Prkcq Prkd1 Proca1 Procr Prom1 Prr16 Prr5
Prr5l Prr9 Prrt1 Prss12 Prss35 Prss53 Prtg Psd2 Psen2 Psors1c2 Psph Pspn Pstpip1 Ptch2 Ptgds Pth1r Pthlh Ptp4a1 Ptprb Ptprk Ptpru Pxdc1 Pxdn Pxn Pygb
Pyroxd2 Qsox1 Qtrt1 Rab11fip5 Rab12 Rab13 Rab17 Rab34 Rab36 Rab3ip Rap1gap2 Rapgef3 Rasa4 Rasgrf2 Rasgrp2 Rasip1 Rasl11a Rasl11b Rassf2 Rassf3 Raver2 Rbm15 Rbm18 Rbms3 Rbp1
Rbp4 Rbp7 Rbpms2 Rcbtb2 Rcn2 Reep6 Renbp Repin1 Rerg Ret Retn Rfk Rflna Rflnb Rftn1 Rgl1 Rgl3 Rgs16 Rgs3 Rhob Rhobtb3 Rhoc Rhoq Rhpn2 Rilpl2
Rnase12 Rnd2 Rnf114 Rnf144a Rnf157 Rnf180 Rnf182 Rnf183 Rnf19b Robo3 Robo4 Rock2 Rom1 Ror2 Rpl39l Rps6kc1 Rptn Rspo1 Rspo4 Rtkn2 Rtl8a Runx1 Runx2 S100a1 S100a3
S100a7a S1pr1 S1pr3 Sack1a Samd14 Samd7 Sardh Sat2 Scarb1 Scarf1 Scarf2 Sccpdh Scly Scn2b Scube1 Scube3 Scx Sdc2 Sdha Sdhb Selenbp1 Selp Sema3e Sema3g Sema6a
Sema6b Sema7a Septin11 Septin4 Serinc2 Serinc5 Serpina10 Serpina9 Serpine2 Setbp1 Sez6l Sfxn1 Sgcd Sgip1 Sgk2 Sgpp2 Sh3bp5 Shank3 Shf Shfl Shisa2 Shisa9 Sik3 Siral2 Slain1
Slc12a8 Slc1a5 Slc24a5 Slc25a1 Slc25a10 Slc25a33 Slc25a37 Slc27a1 Slc30a1 Slc30a3 Slc35a1 Slc39a14 Slc40a1 Slc43a2 Slc44a3 Slc45a2 Slc45a3 Slc49a4 Slc4a7 Slc5a3 Slc5a5 Slc6a13 Slc6a15 Slc6a17 Slc7a10
Slc7a11 Slc7a8 Slc8a2 Slc9a2 Slc9a8 Slco5a1 Slit2 Slit3 Slpi Smad3 Smad6 Smad7 Smarca1 Smim3 Smoc1 Smpdl3b Smyd2 Snai3 Snap91 Sncaip Snhg11 Snn Snx24 Snx30 Sod1
Sorbs2 Sox10 Sox13 Sox17 Sox18 Sox5 Sox9 Spa17 Spaar Spag4 Sparcl1 Spata13 Spata45 Specc1l Spic Spire1 Spred3 Sprr1a Spry4 Spsb4 Srgap3 Srgn Srpx Srxn1 Sstr3
St3gal3 St3gal4 St6gal1 St6galnac4 St6galnac5 St6galnac6 St8sia6 Stac Stac2 Stbd1 Stc1 Stc2 Steap1 Steap4 Stk36 Stox1 Stra6 Styk1 Sugct Sulf2 Sun2 Susd4 Susd5 Sv2b Svip
Syde1 Syp Syt4 Syt6 Syt7 Sytl2 Tafa5 Tagln Tagln3 Tamalin Tbc1d30 Tbcel Tbx1 Tbx15 Tbx2 Tbx4 Tbx6 Tbxa2r Tcea2 Tceal3 Tcf15 Tcf4 Tcf7l1 Tcf7l2 Tcfl5
Tchh Tchhl1 Tcp11l2 Tdrd9 Tdrp Tead2 Tecta Tenm3 Tet1 Tfb2m Tfcp2l1 Tgfb1i1 Tgfb3 Tgm6 Them4 Thsd1 Tiam2 Tie1 Tinagl1 Tirap Tlcd3b Tln2 Tm4sf1 Tm7sf3 Tmc5
Tmed4 Tmeff1 Tmem119 Tmem121 Tmem135 Tmem150a Tmem176a Tmem176b Tmem179 Tmem198 Tmem202 Tmem204 Tmem216 Tmem221 Tmem229b Tmem252 Tmem268 Tmem273 Tmem278 Tmem47 Tmem53 Tmem86a Tmem88 Tmem9 Tmem98
Tmprss11e Tmprss7 Tmtc1 Tmx4 Tnmd Tnni1 Tnnt1 Tpd52l1 Tph1 Traf1 Trappc6b Trim40 Trio Trpc3 Trpm1 Trps1 Tshr Tspan1 Tspan11 Tspan12 Tspan13 Tspan18 Tspan3 Tspan33 Tspan7
Tspyl1 Ttc7b Ttll7 Ttpa Ttyh2 Ttyh3 Tubb3 Tubb6 Tulp1 Twist2 Txnrd2 Tyr Tyrp1 Uaca Ube2h Ube2j2 Ucp3 Unc119 Unc5a Unc5b Unc80 Upb1 Upp1 Ushbp1 Usp11
Usp2 Usp35 Vat1l Vax2 Vegfc Vhl Vill Vnn1 Vsig2 Vsig8 Vstm4 Vtcn1 Wasf1 Wdfy1 Wdpcp Wdr86 Wfdc2 Wfs1 Wif1 Wipi1 Wnk4 Wnt11 Wnt5a Wnt5b Xcr1
Xk Zcchc12 Zcchc24 Zcchc3 Zfand5 Zfhx3 Zfp37 Zfta Zp2 Zscan21 Zyx

Gene list: Down-regulated Genes In Skin Of HD Q175 Mice PMID26900923
Study: PMID:26900923
